Organism: Rattus norvegicus
Source: Enrichr library DrugMatrix
Set type: genes differentially expressed in rat or human cells and tissues after a compound
Resource: https://ntp.niehs.nih.gov/drugmatrix/

Up-regulated or higher (310):
Cxcl12, Eif3g, Gdi2, RGD1565157, Nit2, RGD1563521, Pmpca, Rarres2, Banf1, Psmd3, Glyatl2, Tbca, Iah1, Hdac1, Diaph1, Rpl10, Hrg, Tmem147, Bles03, Acaa2, Vps51, Akr1a1, Anxa5, Csrp1, Dcn,
Khk, Tsen34, Cox7a2l, C18h18orf32, Psmc2, Auh, Cops4, Ssr2, Serbp1, Ubxn6, Rnf128, Hmgn1, Septin4, Rps10, Mrpl16, Prpsap2, Cd74, Lias, Eif4a1, Ephx2, Tmem38a, Fbxo9, Tagln, Immt, Txnl4b,
Glod5, Psma4, Psmb7, Sert1, St6galnac2, Fxyd2, Fhl2, Decr1, Ndufa5, Zfp36l2, Col6a3, Pfdn1, Fbxo7, Pecr, Usp18, Atp5mc2, Snrnp27, Thap3, Ube2b, S100a4, Clcnka, Ibsp, Rpl39, Tacr1, Trim28,
Tmem223, Pabir1, Nap1l4, Maf1, Rab17, Tns1, Cggbp1, Fundc1, Lsm5, Lig1, Papss1, Haao, Cmtr1, Fst, Rhoa, Sod2, Lage3, Yrdc, Eif2s1, Psme1, Slc22a1, Ing4, Kifc1, Rpl12, Cdh1,
Ptpn18, Klc1, Cxcl10, Wfdc2, Acaa1b, Chkb, Scn4a, Vsir, Lamtor2, Dnaja2, Ccdc12, Kcna2, Rbp1, Lcn2, Ltbp4, Laptm4b, Nubp1, Clu, Spp1, Mrpl10, Inhbe, Cnot10, Scoc, Cxcl16, Pgap6,
Uba2, Sptlc1, Baz1b, Myh9, Acot9, Nudt14, Kat5, Rnls, Lrpap1, Arhgdib, Eif2s3, Slc7a12, Smagp, Yipf1, Inmt, Echdc2, Zdhhc16, Gclc, Ptcd3, Hprt1, Thnsl2, Cox14, Pebp1, Ythdf1, Hspe1,
Cstb, Cul3, Rps17, Rab11a, Cdipt, Usp5, Dao, Rhoc, Habp4, Psme2, B3galnt1, Srrm2, Serping1, Popdc2, Tmem256, Rps19, Lgals3bp, Snn, Pmvk, Sdhb, Cp, Tspan3, Pitpnb, Mif, Atp6v0b,
C1h11orf58, Arl2bp, Odc1, Vegfa, Flna, Atp5f1d, Sparc, Atp5mc1, Pop5, Mrpl9, Grpel1, Cnot9, Tbce, Mccc1, Bola1, Rrp7a, Marcks, Trir, Mtmr11, Cln6, Kgd4, Samm50, Cavin3, Ldhal1, Ghdc,
Plpp2, Lrp1, Gstp1, Atp6v0e2, Perp, Guk1, Tcp1, Traf3ip2, Rps15, Cog2, Babam2, Lhpp, Krt7, Nfe2l2, Selenof, Mrps5, Oas1k, Slc22a18, Psmb10, UGT1A6, Niban2, Lyz2, Slc44a4, Sertad1, Cyb561,
Eif5, Nptxr, Mgat1, Tmem205, Mrps7, Sft2d1, Nlgn2, Stat2, Pbld1, Abcb6, Itm2c, Dus1l, Msrb1, Irf9, Tnfrsf12a, Rpsa, Rpl10a, Tagln2, Slc34a2, Rexo2, Acadvl, Acadl, Psmb4, Ets2, Mrpl32,
Arap1, Mrpl28, Tyrobp, Cnppd1, Ubl3, Wbp2, C13h1orf116, Anxa1, Tmt1a, Tspan12, Rps11, Use1, Prp2, Actl6a, S100a16, Gpx2, Irf7, Dpp7, Prkra, Mmp2, Lcp1, LOC100910973, Ldha, Shisa5, Psmb3,
Pcolce, Cxcl11, Fkbp11, Plbd2, Gpx8, Cyp2e1, Dohh, Hmga2, Cldn7, Smad5, Trappc6a, Atp5mc3, Slc6a18, Marchf6, Selenow, Gle1, Tspan8, Mpnd, Mrps23, Poll, Tmem176a, Sf3b2, Psma5, Ypel3, Dnpep,
Mrps35, Mrps9, Ttc1, Tmem50a, Ppfia4, Mat2b, Lamb1, Pfdn5, Dhrs11, Capn15

Down-regulated or lower (290):
Aadat Abca2 Abhd14b Abhd17c Acadm Acox1 Acsm2 Acss2 Acta2 Acy1 Adh1c Adora3 Afg1l Agxt2 Ak3 Ak4 Akr1b1 Alas2 Aldh6a1 Anp32e Anpep Apcs Apoe Apoo Araf
Arf4 Atp1b1 Atp5f1a Atp5mf Atp5pb Atp5po Atp6v1a Atp6v1c1 Bckdhb Bckdk Bkgd Bri3 Bzw1 C13h1orf115 C1qbp Calb1 Calm3 Calml4 Camk2n1 Canx Cbs Cd63 Cdc42 Cdv3l1 Ces1c
Cfl1 Chchd3 Chmp5 Chpt1 Cisd3 Cltc Cltrn Coa5 Comt Cox5a Cox7b Cpq Crat Crtap Cryab Crym Csde1 Ctbp1 Cth Cyb5a Cycs Cyp4a8 Dcxr Ddc Ddit4l
Ddx27 Defb1 Degs1 Depp1 Dgkg Dhtkd1 Dio1 Dlat Dpp4 Dram2 Dstn Dusp7 Dynll1 Echs1 Eef1b2 Egf Ehd1 Enpep Epcam Ephx1 Eps8 Esam Esd Espn Faap24
Fads1 Fah Fbln5 Fbp1 Fh Fmo1 Fmo3 Fn3k G0s2 G6pc1 Gabarap Galnt11 Gatm Gc Gclm Glb1 Glul Gpx3 Grhpr Grn Gsta2 Gsta3 Gucy1b2 Hadh Hao2
Herpud1 Hexa Hibadh Hnrnpf Hnrnpk Hnrnpm Hoga1 Hsbp1 Hsd11b2 Hspa8 Idh3g Igfbp5 Igsf11 Isyna1 Ivns1abp Jtb Kiaa1191 Klf9 Lactb2 Lamp1 Lamp2 Ldhb LOC103690178 LOC690109 Lrp2
Lrpprc Lsm10 Maf Mbtps1 Mdh1 Me1 Minpp1 Mkln1 Mogs Mpc1 Mpst Mrfap1 Mrpl18 Mrpl27 Mtarc2 Mtch2 Mtor Mxd4 Nat8f3 Ndel1 Ndrg1 Ndufa3 Ndufb10 Ndufb5 Ndufb7
Ndufv2 Nedd8 Nlrp6 Nme2 Nomo1 Npm1 Nudt4 Nudt7 P4hb Pah Palm2akap2 Park7 Pcbp1 Pccb Pck1 Pdia3 Pdk2 Pdzk1ip1 Pgam1 Pgrmc1 Phpt1 Plaat3 Plau Plekhb2 Plpp3
Ppm1b Ppp1cc Ppp1r1a Ppp2ca Prdx1 Prdx2 Prelid1 Prlr Prodh2 Prph Psat1 PTHR1 Pts Pyroxd2 Rab11b Rab29 Rack1 Rbbp7 Rbpms2 RGD1565889 Rheb Rida Rilpl2 Rnasek Rnpep
Rpl32 Rpl6 Rps20 Rps3a Rraga RT1-Da Scnm1 Sdcbp Sdhd Selenop Sephs2 Serp1 Slc16a1 Slc22a5 Slc25a10 Slc25a3 Slc25a30 Slc27a2 Slc2a5 Slc37a4 Slc3a1 Slc3a2 Slc4a4 Slc6a8 Slc7a7
Slc7a9 Slco1a1 Snx5 Sod1 Sostdc1 Spp2 Srsf5 Stard7 Stmn1 Stmp1 Sult1c2a Dst Sumo3 Sypl1 Tff3 Thada Timm17a Tmbim6 Tmed2 Tmem150a Tmem183a Tmem9b Tpp1 Tsc22d1 Txn1
Ugdh Umod Upb1 Uqcrh Vdac2 Vdac3 Vps29 Wdfy1 Wdr83os Wsb2 Ybx1 Ywhag Ywhah Zfx Znrf1

Gene set: Dexibuprofen-239 mg/kg in CMC-Rat-Kidney-1d
